# 9hr methyltestosterone

Organism: Rattus norvegicus
Source: Enrichr library TG GATES 2020
Set type: genes differentially expressed in rat or human cells and tissues after a compound
Resource: https://toxico.nibiohn.go.jp/english/

Genes (207):
Acly Acmsd Acsl1 Acsm5 Acy3 Acyp1 Adamts7 Adh4 Adpgk Agmat Alas1 Aldh1b1 Ap1s3 Apoc4 Arrdc2 Baiap2l1 Bcap29 Bdh1 Bmf Bola3 Bzw2 C10h5orf15 C11h21orf91 Carhsp1 Cc2d1b
Ccdc77 Ccn2 Ccng1 Cd9 Cep44 Cfap20 Cgn Chic1 Cidea Cldn25 Cpb1 Crebl2 Crybg2 Cstpp1 Ctps1 Ctr9 Cyp17a1 Cyp26b1 Cyp51 Dcaf13 Ddx21 Dgkd Dhcr7 Dimt1 Dlgap1
Dnph1 Eef1e1 Efna1 Egr1 Ehhadh Eif1a Eprs1 Etv3 Eva1a Fads1 Fads2 Fahd1 Fchsd2 Fdft1 Fdps Fkbp4 Fkbp8 Foxa3 Fpgs Fubp1 Fut4 Gar1 Gdf15 Gldc Gls2
Gnai3 Gpatch4 Grb10 Gstp3 H2al2l Heatr3 Hes6 Hmgcs1 Id4 Idi1 Igfals Impa2 Inhba Inhbc Inhbe Irak3 Jam2 Jam3 Jun Kank1 Klf6 Lap3 Lgalsl Lifr Lims2
LOC102546992 Lpcat3 Lrp5 Lss Ltbp1 Lurap1l Lysmd2 Mgam Mmd2 Mmp2 Mospd3 Mphosph8 Mreg Mtap Nap1l1 Naxd Ndufaf4 Nectin2 Nek6 Net1 Nfia Nfil3 Nfkbia Nhlrc3 Nip7
Nolc1 Nop58 Nr0b2 Nrdc Nsdhl Nudt4 Nus1 Oaf Orm1 Osbpl11 Osbpl3 Osbpl9 Pak1ip1 Paqr7 Paqr9 Pcsk9 Pfkfb1 Pgpep1 Pilra Pkdcc Pla2g12a Plk4 Plxna2 Pnkd Pno1
Pold2 Polr3g Ppfibp2 Ppil3 Prkab1 Prpf38a Ptprf Ptprs Rab20 Rab30 Ralbp1 Rangrf Rbp7 Rcn2 Rell1 RGD1559600 Rgs3 Rnf125 S1pr1 Sdc1 Sdr39u1 Slc13a4 Slc16a6 Slc19a2 Slc25a10
Slc27a5 Slc41a2 Slc7a1 Slpi Sptan1 Sqle St6gal1 Steap3 Taf4b Taf9b Tbc1d31 Tfrc Thoc5 Timm10b Timm8a1 Timm9 Tmcc3 Tmem140 Tmem184c Tmem41a Tmem50b Tnfrsf9 Tom1l2 Tomm20 Tsc22d1
Tsku Tsr1 Umps Urad Wdr89 Xk Zfp593
